CRCGN015_MCF10A.WT.HP_24H:K17
Homo sapiens, Harmonizome dataset Carcinogenome Chemical Perturbation Carcinogenicity Signatures

isobutyraldehyde 33.93 um perturbation at 24 h in MCF10A.WT.HP (Carcinogenome)

Set type: small molecule perturbation
Association: gene-small molecule perturbation associations by differential expression of gene following small molecule perturbation
Measurement: gene expression by L1000 assay

Increased expression (19):
- AGR2 (anterior gradient 2, protein disulphide isomerase family member)
- GPER1 (G protein-coupled estrogen receptor 1)
- PPARG (peroxisome proliferator activated receptor gamma)
- WIF1 (Wnt inhibitory factor 1)
- HBA1 (hemoglobin subunit alpha 1)
- ID2 (inhibitor of DNA binding 2)
- CCDC92 (coiled-coil domain containing 92)
- PRKCQ (protein kinase C theta)
- SMIM40 (small integral membrane protein 40)
- GNAI1 (G protein subunit alpha i1)
- TXNL4B (thioredoxin like 4B)
- MELK (maternal embryonic leucine zipper kinase)
- ADO (2-aminoethanethiol dioxygenase)
- DNAJB2 (DnaJ heat shock protein family (Hsp40) member B2)
- PLSCR3 (phospholipid scramblase 3)
- NFIL3 (nuclear factor, interleukin 3 regulated)
- GPATCH8 (G-patch domain containing 8)
- ALG9 (ALG9 alpha-1,2-mannosyltransferase)
- MSRA (methionine sulfoxide reductase A)

Decreased expression (13):
- HMG20B (high mobility group 20B)
- CYCS (cytochrome c, somatic)
- DNAJA3 (DnaJ heat shock protein family (Hsp40) member A3)
- METTL1 (methyltransferase 1, tRNA methylguanosine)
- PMM2 (phosphomannomutase 2)
- EEF1AKMT3 (EEF1A lysine methyltransferase 3)
- RPS6KB2 (ribosomal protein S6 kinase B2)
- MSMO1 (methylsterol monooxygenase 1)
- MSTO1 (misato mitochondrial distribution and morphology regulator 1)
- MFSD12 (major facilitator superfamily domain containing 12)
- CYP27B1 (cytochrome P450 family 27 subfamily B member 1)
- HMGCS1 (3-hydroxy-3-methylglutaryl-CoA synthase 1)
- SGTA (small glutamine rich tetratricopeptide repeat co-chaperone alpha)
